# CPC003 VCAP 24H-androsta-1,4-dien-3,17-dione-10.0

Organism: Homo sapiens
Source: Enrichr library LINCS L1000 Chem Pert
Set type: genes differentially expressed after treatment with a drug or compound
Resource: https://clue.io/

Up-regulated or higher (94):
ABCB6, ACKR4, ADCY9, ADH5, ALDH1A2, AMDHD2, ANP32A, APBB2, APEH, APOE, ARHGEF3, ARID1A, ARID5B, ATF7IP, ATN1, ATP2A2, ATP2C1, ATP5ME, ATP6V1F, ATXN7L1, BABAM2, BCAT1, BCL6, BCLAF1, BRD3OS,
C5, C6orf47, CALCRL, CALM1, CAPN10, CAPRIN1, CASP10, CAV1, CDC14A, CDK10, CDK13, CDKN1B, CEBPD, CLCN7, CLEC16A, COL4A3, CRB1, CSNK2A1, CUL4B, CUL5, CYP2C9, DCUN1D4, DDIT4, DNMT3L, DYNLL1,
ECEL1, EPN2, EPS8L1, FBXO11, FLNA, FLT1, FN1, GAA, GRM4, GULP1, HACL2, HADHA, HEXA, HLF, HMGA2, HNRNPUL2, HRC, HRH3, IVD, MAMLD1, MARS1, ME2, MNAT1, MOG, MPIG6B,
MRM1, NPRL3, NRF1, P2RY13, PLS1, PRDX3, PROS1, PYCR1, SHTN1, SOS2, STIMATE, TLX2, TPI1, TRAPPC6A, ZNF783, ZNF79, ZNHIT2, ZNHIT6, ZWILCH

Down-regulated or lower (143):
- ANKRD2 (ankyrin repeat domain 2)
- PTPRC (protein tyrosine phosphatase receptor type C)
- AKT1 (AKT serine/threonine kinase 1)
- MAPRE3 (microtubule associated protein RP/EB family member 3)
- PLEKHH3 (pleckstrin homology, MyTH4 and FERM domain containing H3)
- HOXA10 (homeobox A10)
- CD47 (CD47 molecule)
- LSR (lipolysis stimulated lipoprotein receptor)
- NALF2 (NALCN channel auxiliary factor 2)
- AGER (advanced glycosylation end-product specific receptor)
- UBE2A (ubiquitin conjugating enzyme E2 A)
- CHD9 (chromodomain helicase DNA binding protein 9)
- CDKL5 (cyclin dependent kinase like 5)
- PIP4K2B (phosphatidylinositol-5-phosphate 4-kinase type 2 beta)
- ABHD2 (abhydrolase domain containing 2, acylglycerol lipase)
- GYG2 (glycogenin 2)
- ARAP3 (ArfGAP with RhoGAP domain, ankyrin repeat and PH domain 3)
- CSH1 (chorionic somatomammotropin hormone 1)
- REEP4 (receptor accessory protein 4)
- KIF14 (kinesin family member 14)
- H2AC8 (H2A clustered histone 8)
- SPTAN1 (spectrin alpha, non-erythrocytic 1)
- CIAO3 (cytosolic iron-sulfur assembly component 3)
- IL1B (interleukin 1 beta)
- KCNJ12 (potassium inwardly rectifying channel subfamily J member 12)
- ZC2HC1C (zinc finger C2HC-type containing 1C)
- GK (glycerol kinase)
- GABRG2 (gamma-aminobutyric acid type A receptor subunit gamma2)
- CLDN9 (claudin 9)
- GINS3 (GINS complex subunit 3)
- ADRB2 (adrenoceptor beta 2)
- KRTAP2-4 (keratin associated protein 2-4)
- ASS1 (argininosuccinate synthase 1)
- WASF3 (WASP family member 3)
- BCL6 (BCL6 transcription repressor)
- HAUS6 (HAUS augmin like complex subunit 6)
- JMJD6 (jumonji domain containing 6, arginine demethylase and lysine hydroxylase)
- REEP5 (receptor accessory protein 5)
- BACH1 (BTB domain and CNC homolog 1)
- CD86 (CD86 molecule)
- FXYD7 (FXYD domain containing ion transport regulator 7)
- CCL5 (C-C motif chemokine ligand 5)
- STAT5B (signal transducer and activator of transcription 5B)
- BCKDHB (branched chain keto acid dehydrogenase E1 subunit beta)
- CDH18 (cadherin 18)
- ARIH2 (ariadne RBR E3 ubiquitin protein ligase 2)
- DVL1 (dishevelled segment polarity protein 1)
- CAPG (capping actin protein, gelsolin like)
- GM2A (ganglioside GM2 activator)
- HNRNPL (heterogeneous nuclear ribonucleoprotein L)
- ARHGAP26 (Rho GTPase activating protein 26)
- WASHC3 (WASH complex subunit 3)
- CES3 (carboxylesterase 3)
- ADGRA2 (adhesion G protein-coupled receptor A2)
- PSMG1 (proteasome assembly chaperone 1)
- LAGE3 (L antigen family member 3)
- ARID3B (AT-rich interaction domain 3B)
- PSME2 (proteasome activator subunit 2)
- LPGAT1 (lysophosphatidylglycerol acyltransferase 1)
- FERMT2 (FERM domain containing kindlin 2)
- OXCT1 (3-oxoacid CoA-transferase 1)
- HSPA1A (heat shock protein family A (Hsp70) member 1A)
- ARHGEF40 (Rho guanine nucleotide exchange factor 40)
- TMT1A (thiol methyltransferase 1A)
- ABCE1 (ATP binding cassette subfamily E member 1)
- FUBP1 (far upstream element binding protein 1)
- CD320 (CD320 molecule)
- POU3F2 (POU class 3 homeobox 2)
- ELF5 (E74 like ETS transcription factor 5)
- DENR (density regulated re-initiation and release factor)
- ANKLE2 (ankyrin repeat and LEM domain containing 2)
- COBLL1 (cordon-bleu WH2 repeat protein like 1)
- GPX7 (glutathione peroxidase 7)
- COASY (Coenzyme A synthase)
- OPRM1 (opioid receptor mu 1)
- FGF18 (fibroblast growth factor 18)
- COL5A1 (collagen type V alpha 1 chain)
- CNOT4 (CCR4-NOT transcription complex subunit 4)
- GPATCH3 (G-patch domain containing 3)
- AOX1 (aldehyde oxidase 1)
- TDRD3 (tudor domain containing 3)
- CDC16 (cell division cycle 16)
- MYL9 (myosin light chain 9)
- KDELR2 (KDEL endoplasmic reticulum protein retention receptor 2)
- GFI1B (growth factor independent 1B transcriptional repressor)
- EGFR (epidermal growth factor receptor)
- AMH (anti-Mullerian hormone)
- ARMC8 (armadillo repeat containing 8)
- ATP5MJ (ATP synthase membrane subunit j)
- FGFR3 (fibroblast growth factor receptor 3)
- ITCH (itchy E3 ubiquitin protein ligase)
- ITPR1 (inositol 1,4,5-trisphosphate receptor type 1)
- NOLC1 (nucleolar and coiled-body phosphoprotein 1)
- EHMT1 (euchromatic histone lysine methyltransferase 1)
- TRAM2 (translocation associated membrane protein 2)
- GNPDA1 (glucosamine-6-phosphate deaminase 1)
- CDKN2D (cyclin dependent kinase inhibitor 2D)
- DBN1 (drebrin 1)
- NUP133 (nucleoporin 133)
- TSLIG2 (tRNA splicing ligase complex subunit 2)
- DAXX (death domain associated protein)
- EED (embryonic ectoderm development)
- TGFBR2 (transforming growth factor beta receptor 2)
- DCAKD (dephospho-CoA kinase domain containing)
- COL4A6 (collagen type IV alpha 6 chain)
- PTPRK (protein tyrosine phosphatase receptor type K)
- IPO9 (importin 9)
- ANXA2P3 (annexin A2 pseudogene 3)
- LINC00652 (long independently transcribed non-coding RNA 652)
- SHB (SH2 domain containing adaptor protein B)
- DUSP3 (dual specificity phosphatase 3)
- CDV3 (CDV3 homolog)
- RRP12 (ribosomal RNA processing 12 homolog)
- APPBP2 (amyloid beta precursor protein binding protein 2)
- PRR5 (proline rich 5)
- APAF1 (apoptotic peptidase activating factor 1)
- GUCY1A2 (guanylate cyclase 1 soluble subunit alpha 2)
- COA1 (cytochrome c oxidase assembly factor 1)
- DEGS1 (delta 4-desaturase, sphingolipid 1)
- CRYBB1 (crystallin beta B1)
- BTF3P11 (basic transcription factor 3 pseudogene 11)
- PDX1 (pancreatic and duodenal homeobox 1)
- UBE3B (ubiquitin protein ligase E3B)
- FLI1 (Fli-1 proto-oncogene, ETS transcription factor)
- ASB1 (ankyrin repeat and SOCS box containing 1)
- SNHG20 (small nucleolar RNA host gene 20)
- GDF2 (growth differentiation factor 2)
- FOLH1 (folate hydrolase 1)
- SMNDC1 (survival motor neuron domain containing 1)
- HNRNPC (heterogeneous nuclear ribonucleoprotein C)
- GART (phosphoribosylglycinamide formyltransferase, phosphoribosylglycinamide synthetase, phosphoribosylaminoimidazole synthetase)
- GABRR2 (gamma-aminobutyric acid type A receptor subunit rho2)
- IL27RA (interleukin 27 receptor subunit alpha)
- ARMCX5 (armadillo repeat containing X-linked 5)
- H4C4 (H4 clustered histone 4)
- SATB1 (SATB homeobox 1)
- CHRNA4 (cholinergic receptor nicotinic alpha 4 subunit)
- EIF4EBP1 (eukaryotic translation initiation factor 4E binding protein 1)
- CNGB3 (cyclic nucleotide gated channel subunit beta 3)
- ANKHD1 (ankyrin repeat and KH domain containing 1)
- ACTB (actin beta)
- CDC45 (cell division cycle 45)
- CLK4 (CDC like kinase 4)
